Set: CPC009 VCAP 24H-BRD-K14975149-10.0
Species: Homo sapiens
Database: Enrichr library LINCS L1000 Chem Pert
Set type: genes differentially expressed after treatment with a drug or compound
Resource: https://clue.io/

Up-regulated or higher (37):
WSB1, ANK2, TCP11L1, CLEC1B, CALM1, GABBR2, KCNJ12, ALDOA, DUSP7, EIF2B3, PTPN12, RBKS, SPICE1, CD44, ALDH9A1, KCND2, PTMA, SFI1, FGFR4, NEU2, STAMBP, PPP2R5B, CRYGB, PDK3, HDC,
HLA-F-AS1, JPT2, CHD5, SOX11, EFCAB11, KAZN, PKLR, KDM4A, SIGLEC8, HNRNPH2, SLC30A3, IL16

Down-regulated or lower (17):
AKR1C1, ANXA11, APOC4, ATP9A, BABAM2, CSF1, ETHE1, LOX, NOP14-AS1, REX1BD, SLC2A6, SLC35F2, SMARCA4, TBC1D31, UBE3C, ZNF862, ZNF91
